Organism: Mus musculus
Source: Enrichr library TF Perturbations Followed by Expression
Set type: genes differentially expressed after knockdown, knockout, mutation or overexpression of the named gene
Resource: http://www.ncbi.nlm.nih.gov/geo/

Up-regulated or higher (189):
Mtcl3, Dab1, Snord14d, Rtkn, Rps13, Cdh5, Id1, Tbx15, Ripply3, Runx1, Gsg1, Casp8, Robo4, Dyrk3, Ubash3b, Rhbg, Rhobtb1, Ddit4l, Plaur, Vegfc, Sycp1, Zc3h12a, Muc3a, Sp110, Samd9l,
Dazl, Ano3, Map3k20, Bmp8a, Tcf15, Gpr83, Pla2g7, Nell1, Nectin1, Sack1h, Trib1, Dapk1, Emp1, Gria3, Raet1e, Def6, Myc, Insyn2b, Perp, Midn, Enc1, Timm21, Islr2, Prmt8, Nlrc4,
Igsf21, Lmo4, Ripk4, Pax8, Mcc, Lef1, Tlcd1, Nptx2, Dkk1, Gsto1, Gbx2, Crip2, Slc25a10, Tmem79, Slc6a1, Noa1, Rnf128, Cubn, Commd3, Cntfr, Dcbld1, Hnf1b, Serpine2, Amot, Foxq1,
Bcorl1, Arhgef12, Papss2, Sox7, Npr3, Tenm4, Phlda1, Ccdc85a, Skida1, Mras, Ccnjl, Dab2, Hexim1, Esam, Eid1, Smad7, Pon2, Cd180, Atp2a3, Abhd5, Pou2f3, Hsph1, F2rl1, Rgs20, Tbx20,
Flrt3, Lpar6, Hs3st1, Gpc4, Zbtb7b, Cd80, Fbp2, Rbbp6, Neto2, Phlda3, Nt5e, Plcd3, Nostrin, Mthfd2l, Hal, Fjx1, Gata6, Rasl11a, Rcn1, Ccl3, Nqo1, Cyyr1, Srxn1, Eif1, Snora26,
Rpp25l, Meis2, Eomes, Hpdl, Apobec2, Nes, Snord14e, Plk2, Anxa5, Gatm, Igfbp7, St6gal2, Hopx, Epha2, Ccnd2, Bmp4, Map1a, Pnp, Lonrf2, Arap2, Hmgcll1, Ucma, Exoc3l, Lamc2, Mctp2,
Srgn, Tmem92, Pmaip1, Cpped1, Capn2, Nrg1, Foxd3, Pdgfra, Klb, Cd34, Ankrd34a, Igdcc3, Nxph4, Fbp1, Ptges, Epas1, Mcam, Cbr3, Bin1, Krt8, Bcl11a, Hunk, Scn3b, Nefh, Chrna9,
Cpe, Baiap2, Itga3, Itga8, Mir300, Sfn, Tgm3, Vstm5, Gas2l1, Syndig1, Ripk1, Ripk3, Wdr35, Acp7

Down-regulated or lower (327):
A4galt, Abcc2, Abcg1, Acap1, Acsl4, Acss1, Adgrd1, Adgrf5, Adgrg1, Adgrg5, Adhfe1, Adss1, Ahnak2, Ak8, Aldh1l2, Aldh3b1, Aldoc, Alg13, Alpk3, Ankrd12, Ano9, Apobec1, Apod, Aqp3, Aqp6,
Arhgap12, Arl14ep, Arl14epl, Arrb1, Arsa, Atg10, Atp10a, Aurkc, B4galnt2, Baiap2l1, Bhlhe40, Bhlhe41, Bnip3, Calb2, Calml4, Camk2n1, Capsl, Catsperd, Ccdc160, Ccng2, Cdc14a, Cdk19, Cds1, Cerk, Cerkl,
Clcn6, Clcn7, Cldn4, Clmn, Cln5, Cln6, Clps, Clybl, Cnn2, Cnot8, Copz2, Cpne9, Cpsf4l, Cpt1b, Crebl2, Crebrf, Cryzl1, Ctns, Cuedc1, Cxcl16, Cyb5r2, Cyba, Cyld, Cyp39a1, Dcstamp,
Dennd4a, Dhtkd1, Dll1, Dmrt1, Dnajc5g, Dpp7, Dppa3, Drc8, Dtna, Eef2k, Eif4g3, Enpp5, Eogt, Ephx2, Drc3, Fabp3, Fam111a, Fam169b, FAM183BP, Fbxl20, Fbxl3, Fbxo48, Fchsd2, Fetub, Fgd4,
Firre, Fnip1, Frem2, Fuca2, Fut9, Gabrp, Glod5, Gna14, Gpc3, Gpr137b, Gpr19, Gpt2, Gpx6, Gstm1, Gstm2, Gstm3, Gstt1, Gstt2, Hesx1, Hexa, Hexb, Hhip, Hmgn5, Hnf1a, Hspb6,
Hspb8, Idua, Ifi35, Igf2bp2, Igsf10, Iho1, Il17b, Il23a, Impact, Inhbe, Iqgap2, Itfg2, Kcnip2, Kcnt2, Kctd19, Kdm2b, Kidins220, Kif21b, Klf10, Klf15, Klf2, Klhl13, Klhl24, Klk8, Krcc1,
Lamp2, Lamtor3, Lcorl, Ldhc, Lefty1, Lgals12, Lhfpl7, Lima1, Lin28a, Liph, Litaf, Lpl, Lrrc15, Lrrn4cl, Ly6g5c, Ly6g6e, Ly75, Madcam1, Map4k4, Mapda, Mblac2, Mboat2, Mbtps2, Meiob, Mgat4d,
Mir363, Mir568, Mmel1, Mospd1, Msi1, Mvb12b, Myb, Nabp1, Naga, Napb, Ncf2, Nemp2, Neu1, Nexn, Nhlrc3, Nrg4, Nrp2, Nrsn2, Nup210, Nupr1, Optn, Otub2, Otud1, P2rx3, P2rx4,
P2rx7, Padi2, Parvg, Patl2, Pax6, Pdcl2, Pde1b, Pdgfb, Pdpn, Pecam1, Phf19, Phyhd1, Pim1, Pla2g2e, Plac8, Plag1, Plch1, Pld1, Pld4, Plekhb2, Pltp, Plxdc1, Pmel, Pmis2, Ppil6,
Ppp6r2, Prdm1, Prkx, Prr11, Prrg1, Prtg, Prxl2c, Ptch1, Ptgis, Ptpn21, Rab2b, Rab3il1, Rad9a, Rasgef1a, Rasgrp1, Rbakdn, Renbp, Retreg1, Rffl, Rhbdd1, Rlbp1, Rlim, Rnf157, Rnf170, Rnf213,
Rps6ka2, Rragd, Runx1t1, S100a1, Sack1b, Sec16a, Senp8, Serpinf1, Serping1, Sesn3, Setd7, Sh3bgrl, Shc2, Shpk, Slc15a2, Slc17a5, Slc19a3, Slc1a4, Slc25a30, Slc2a4, Sat2, Slc43a1, Slc46a3, Slc6a9, Slco4c1,
Smoc1, Smtnl2, Snx30, Snx8, Soat1, Spats1, Stat2, Stat4, Stc2, Stra8, Sult2b1, Sycp3, Syt5, Tac1, Taf9b, Tcn2, Tcp11, Tdrd12, Tex26, Tfap2c, Timp3, Tmed9, Tmem106b, Tmem123, Tmem144,
Tmem184a, Tmem62, Tpk1, Tpm1, Trim13, Trim23, Trim5, Tsc22d3, Tspan8, Txndc16, Uap1l1, Ubash3a, Ube2v2, Usp11, Usp28, Usp50, Vldlr, Was, Wdr31, Wdr81, Xrn1, Ypel2, Ypel5, Zbtb20, Zc3h6,
Zdhhc21, Zkscan8

Set: KDM2B KD MOUSE GSE41298 CREEDSID GENE 1376
Study: GSE41298
